Organism: Homo sapiens
Source: CM4AI KOLF21J CRISPRi Gene Perturbation Atlas, Harmonizome

Up-regulated genes (240):
CBLN1, SLC28A2, ZER1, NMNAT2, A3GALT2, C22orf42, PTPRN, KCNK3, ADTRP, ISL1, FCGR2A, PCDHA11, KHDC3L, HDHD2, ADAT3, GDF7, RNASEL, TERF1, FAM78A, ATG12, GJA10, PNMA8B, GAS6, TTLL2, KLK7,
ZFP36, NOL3, POTEE, SPATA25, ETV3L, RAPSN, SMIM32, CCNI2, CD48, EHD2, ENTHD1, ZNF596, PMP22, FZD1, TSPAN32, ABCD2, RTCA, SAMD15, ZC3H12B, SNAPC2, ELFN2, PSD2, UFL1, KLHL4, TTR,
ASCL2, PCDHAC2, PTGDS, SPAG16, MEOX2, MYO1G, GJB5, LOC124900192, CLIP4, NSMAF, PRAP1, GRIA2, MISP3, FAM228A, GOLGA7B, THPO, UBR1, CYP3A4, ITPRID2, CAP2, FAM81B, SMIM36, TNFRSF18, CACNB2, CCDC43,
STMND1, RBMXL2, CLEC12A, GALP, STAP1, RPP25, CORO6, C18orf54, ANKS3, OXSR1, ADAM7, ZNF491, SCN7A, RHEX, OR52P1, KLHL5, CRADD, NMBR, KCNK2, DPRX, FRMPD1, PCDHB5, RIMS2, NOTCH2NLA, CARD6,
ID1, ZNF148, GOLGA8T, HOGA1, HAS1, NPY5R, CNIH4, NPIPB5, KCNE4, ISM2, CDK19, ICAM4, PNMA6A, ERVV-1, TRIM72, IL7, LRRC32, B3GNT8, LGSN, GNRHR, ARL3, CAPN8, NAMPT, TMEM236, IL32,
PHOSPHO1, CLRN1, HBG2, GPR75, DSC1, ELAVL4, KANSL1L, SYT5, BRDT, SLC26A4, SPINK1, MAGEA4, NBEA, SLC6A17, GOLGA8N, TTC36, DBH, CCN3, FCRLB, CFI, GPX8, TMEM18, PRDX2, CLDN5, RMDN3,
CDHR5, LMNTD2, SHOX, CFAP74, EMCN, ADAM29, DIP2A, ARMH2, SPIRE1, DGCR6, C11orf16, ULK4, TDRD10, ALKBH1, PLCZ1, UBA7, ERG28, DDX53, ABCA13, HLF, FBXO41, SLC26A9, ITGAL, C3orf80, C1orf174,
FER1L6, ADAMTSL5, PRSS21, H3C14, SHD, SPRR2F, DSCAM, ZC2HC1B, ATP1A4, JUND, CAPN3, SMC3, PKHD1L1, CABP7, SERPINA10, NOX3, LMO1, NRXN1, ZPLD1, TSPAN16, KLRK1, NOD2, C1QTNF8, TNFRSF14, GPRASP3,
SOD3, CYP2E1, SCML4, C5orf58, VMO1, CHIT1, TSHZ1, HTR5A, RPL35A, ARG2, GRIN1, TMEM141, EDN1, BTNL8, CCDC154, TCERG1L, NT5DC4, LAMB3, F12, CCDC83, CCDC27, WAS, ZNF860, C8orf48, SLTM,
PDE6C, CCNB3, CSTF3, GRK7, AZIN2, PARP9, MED12L, TGM2, PCDHGA12, TMEM132B, SCD, IFITM10, D2HGDH, SDK1, ECM1

Silenced gene: ACTR3
